28d NPAA
Rattus norvegicus, Enrichr library TG GATES 2020

Set type: genes differentially expressed in rat or human cells and tissues after a compound
Resource: https://toxico.nibiohn.go.jp/english/

Genes (141):
Tstd3, Epcam, Atp8b1, Slc22a17, S100a8, Slc39a4, Dennd2a, Ca2, Aig1, Slc46a1, Tnfsf13, Eci1, Elovl2, Ano7, Alox15, Tusc3, Sult2b1, LOC102550246, Acot2, Acss2, Plin2, Olr59, Lilra5, Spink1, Ccn2,
Ackr4, Slc13a4, Cav2, Igfbp6, Hmox1, Slc7a7, Hmgn2, Mmp2, RT1-CE5, Ratnp-3b, Tm7sf2, Hopx, Itgal, Sbspon, Prkra, Obp3, Slc4a4, Irs1, Me1, Cyp2d4, Aen, LOC100912167, Nap1l1, Ccdc167, Hyal3,
Pik3c3, Acly, Adgrv1, LOC684841, Erg28, Il2rg, Cidea, Gnmt, LOC102555400, Extl1, Abhd5, Serpina7, Ugt2b34l1, RT1-CE1, Tnfrsf21, Cyp4a1, Comtd1, Mgam, Hycc2, Sult2a6, Slco5a1, Vnn1, Abcg8, Lox, Dynlt3,
Pf4, Pdcd4, Cpt1a, Pdp2, MFAP1B, PRSS43, Pdgfrb, Cxcl14, Osgin1, RT1-Ba, Stac3, Hook3, Pltp, Wfdc3, Ifnar2, Nipal2, S100a9, Ltbp1, Ripor2, Gsta3, DSG1A, Spa17, Clybl, Mgll, Mmd2,
Spin2b, Fdps, Ehhadh, Lbp, Ctr9, Asns, Insig2, LOC501038, Wipi2, Pklr, Stambpl1, Cyp2a1, LOC102550824, Mup4l1, Apoa4, Psat1, Ptprj, Cdh17, Phgdh, Slc1a3, Cmya5, Ltc4s, Coq10a, Slc22a7, Igf2bp3, Vegfb,
Lgals3, Ltbp4, Ccnd1, Inhba, Frat2, Cybb, Aldh1a1, Il7, Cyp2u1, Slc29a1, Sec14l2, Gpx3, Abcg2, Rnf6, Ikbip
